Organism: Homo sapiens
Source: Enrichr library LINCS L1000 Chem Pert
Set type: genes differentially expressed after treatment with a drug or compound
Resource: https://clue.io/

Up-regulated or higher (43):
- GDPD5 (glycerophosphodiester phosphodiesterase domain containing 5)
- SERPINE2 (serpin family E member 2)
- IFITM3 (interferon induced transmembrane protein 3)
- SEPTIN10 (septin 10)
- ALDH1A3 (aldehyde dehydrogenase 1 family member A3)
- UGP2 (UDP-glucose pyrophosphorylase 2)
- LYPLA1 (lysophospholipase 1)
- STC1 (stanniocalcin 1)
- MAOA (monoamine oxidase A)
- OAT (ornithine aminotransferase)
- CTTN (cortactin)
- COL3A1 (collagen type III alpha 1 chain)
- PCOLCE2 (procollagen C-endopeptidase enhancer 2)
- FOSB (FosB proto-oncogene, AP-1 transcription factor subunit)
- CPS1 (carbamoyl-phosphate synthase 1)
- IFITM1 (interferon induced transmembrane protein 1)
- COMP (cartilage oligomeric matrix protein)
- IFITM2 (interferon induced transmembrane protein 2)
- EID1 (EP300 interacting inhibitor of differentiation 1)
- PIP (prolactin induced protein)
- ANO1 (anoctamin 1)
- CXCL2 (C-X-C motif chemokine ligand 2)
- CXCL5 (C-X-C motif chemokine ligand 5)
- RCN1 (reticulocalbin 1)
- THBS2 (thrombospondin 2)
- FABP4 (fatty acid binding protein 4)
- TFPI2 (tissue factor pathway inhibitor 2)
- COL1A2 (collagen type I alpha 2 chain)
- AKR1C1 (aldo-keto reductase family 1 member C1)
- EIF1AY (eukaryotic translation initiation factor 1A Y-linked)
- INHBA (inhibin subunit beta A)
- VIM (vimentin)
- TMEM158 (transmembrane protein 158)
- XYLT1 (xylosyltransferase 1)
- MAP4K4 (mitogen-activated protein kinase kinase kinase kinase 4)
- DDX3Y (DEAD-box helicase 3 Y-linked)
- HTATIP2 (HIV-1 Tat interactive protein 2)
- SYNM (synemin)
- DBI (diazepam binding inhibitor, acyl-CoA binding protein)
- PRAME (PRAME nuclear receptor transcriptional regulator)
- AKR1C2 (aldo-keto reductase family 1 member C2)
- EIF5A (eukaryotic translation initiation factor 5A)
- HACD2 (3-hydroxyacyl-CoA dehydratase 2)

Down-regulated or lower (91):
CEBPZ, ZFP36L1, CLDN4, NFIL3, TXLNA, YTHDF1, AHR, ADO, ALDH1A1, SGK1, TBPL1, EIF5A, DDIT4, SLC38A2, HLF, CANT1, ANXA3, KLK5, TLR4, GSPT2, KRT6B, WEE1, MARCKS, SLC19A2, ARID4B,
MAPK6, SLC30A1, F2RL1, EGR2, NET1, ZNF22, PLAGL2, S100A12, ADNP, LRIF1, TLE1, TIPARP, KAZN, PLK1, RBM15, CEBPG, DNAJB1, MAT2A, BCL10, KLK7, FZD7, KIF14, KRT23, CXCL14, GTF2B,
TRIB3, CCN3, IMP3, HEPH, MYC, KRT14, JAG1, SNAI2, NUP62, SOX9, NFKBIA, SRGN, ID3, RRS1, CDC42EP3, USP1, HSPA6, ARHGEF3, ETS2, S100A9, PTGER4, CDKN1B, HERPUD1, CSNK1D, ZFP36L2,
TBP, MED17, ID2, CEBPB, AURKA, ENC1, F5, NXT1, CHIC2, NRBF2, MAFF, GATA6, ZNF12, IER5, IER3, KLF9

Set: LJP006 SKBR3 3H-CGP-60474-0.37
